# Klrg1 Memory Combine Short-Lived GSE152841 5

Organism: Mus musculus
Source: Enrichr library RNAseq Automatic GEO Signatures Mouse
Set type: genes differentially expressed between conditions of a GEO RNA-seq study

Up-regulated or higher (250):
Tma7 Rpl35a Ubb Pomp Rpl8 Rps9 Ms4a6b Rpl36 Rps11 Rpl30 Atp5pb Rpl14 Selenow Ndufb11 Atp6v1g1 Mpc2 Oaz1 Rps4x Psma3 Rps27rt Ndufb10 Gm9843 Eef1d Rpl38 Tsn
Rps16 Nme1 Mrps14 Cdk2ap2 Sap18 Cox4i1 Naca Tmsb10 Sec61b Srgn Tbca Rpl18 Ube2b Ap1s3 Mif Tmed9 Pfdn6 Cox6c Rpl9 Cox7a2 Rps10 Gmfg Arln Cst3 Rpl13a
Micos13 Edf1 Dad1 Nme2 AC149090.1 Ms4a4b Tagln2 Psmb3 Gnb2 Myl12a Gapdh Selenok Snrpb Rps29 Nfkbia Eif5a H3f3b Cst7 Rpl22 Atp5mj Lsm4 Sumo1 Rpl17 Rpl29 Nkg7
Ndufb5 H2-Q7 Rpl23 Nop10 Chmp2a Cox5a Cox7c Rps28 Atp5po Arl6ip1 Jpt1 Npm3 Ppia Fth1 Sat1 Arpc3 Selenoh Tspo Prdx1 Shisa5 Rpl34 Uqcrh Txn1 Lamtor2 Tomm7
Sub1 Klrk1 Rpl18a Imp3 Prdx5 Gimap7 Crip1 Rpl35rt Rps26 Psmb8 Btf3 Fkbp3 Rinl Rabac1 Rtraf Bloc1s1 Ppp1r11 Grcc10 Rpl23a-ps3 Cox5b Cuta Itm2b Akr1b1 Sumo2 Tonsl
Rplp2 Emg1 Coa3 Gstp1 Rplp1 Cox6b1 Capzb Cd52 Rps21 Eif3f Polr2e Rps14 Rps8 Ctla2a Ssr4 Gabarapl2 S100a10 Rps15a Rpl37a Tomm5 Uqcrb Rps3 Rps25 Klrd1 Ccnd3
Rps27 Rps2 Atp5pf Rpl9-ps6 Sri Elob Gabarap Cox7a2l Ifi27 Slc25a3 Rpl21 Rps18 Sf3b5 H2-D1 Llph Cirbp Ndufb8 Rpl24 Uba52rt Snrpd3 Lamtor1 Ctsw Cyba Sem1 Id2
Tomm6 Vgll4 Ftl1 Spcs1 Rplp0 Cox7b Ptprcap Arpc1b Tomm22 Rpl32 Eef1g Rps3a1 Rps13 Arl6ip5 Slc25a5 Myl6 Tomm20 Cd48 Srp9 Ltb Pfdn5 Txndc17 Spcs2 Ly6c2 Rpl41
Aprt Eif3i Psmb2 Srp14 Cd47 Tmsb4x Septin1 Use1 Swi5 Gm29216 Rpl6 Rnf138 Cxcr6 Gm8355 Lime1 Trmt112 Clic1 Rbx1 Ptpn18 Atp5mc1 Mrpl52 Rpl26 Ly6e Cd3d Atp6v0e
Rps15 Atp5mc3 Psmb1 Sh3bgrl3 Psmb6 Eif1 Atp5pd Cd37 Rbm3 Chchd2 Ostf1 Plac8 Arf5 Rps19 Atp5f1d Pim1 Calm1 Cox6a1 Rpl22l1 Srsf2 Rps5 Park7 Hmgb2 Atp5f1e Tra2b

Down-regulated or lower (250):
Jak2, Rapgef4, H4c4, Kcna2, Pds5b, Uggt1, Herc2, Utp20, Rnf169, Zfp638, Cep192, Msl2, Lmtk2, Zmiz2, Creb5, Dgkd, Notch1, Lef1, Patj, Zfp445, Rere, Stk4, Trim56, Trim33, Ddb1,
Huwe1, Zfp526, C1galt1, Smarca4, Wapl, Zhx2, Purb, mt-Co1, Ralgapa1, Eif4g1, H2bc18, Sun2, Prrc2a, Supt6, Supt16, Nup210, Lats1, Arid2, Stk10, Thada, Ralgapb, RP23-402O17.1, Nsd1, Rnf144a, Cyfip2,
Ncapd2, Smarcc2, Trp53inp1, Numa1, Zfp217, Dnmt1, Dock8, Eif2s3x, Baz1b, Insr, Sptbn1, Adar, Smg1, Ranbp2, Tcf20, Erbin, Zfp831, Lrba, Map3k7, Ep300, Bcor, Itgae, Akt3, Calcrl, Ubr3,
Cyth1, Rictor, Cltc, Zfp652, Fam78a, Atp13a3, Heca, Lrch3, Med13, Apc, Hipk1, Akna, Cap1, Pcnt, Cad, Tmem38b, Smarcc1, Bms1, Lcor, Tlk1, Anapc1, Ago2, Dapl1, Plcg1, Rab21,
Gm14391, Usp25, Dtx3l, Plcl2, Kdm3b, Eps15, Gm12896, Med12, Kmt2c, Setx, Mtmr3, Ipo5, Usp9x, Ube2h, Caprin1, Acsf2, Sec16a, Pitrm1, Stag2, Smc4, Ep400, Sec24b, Usp28, Rnf213, Khsrp,
Pdia4, Gm6863, Macf1, Ppp6r1, Ppp1r13b, Prkdc, Ccdc88c, Myh9, Elk4, Taok1, Vps13d, Zfp236, Ncoa6, Vps13b, Trip12, Zfp609, Slc38a6, Zfp646, Zdhhc5, Ccar2, Jmy, Cep350, Sacs, Etv3, Tada2b,
Tet3, Als2cl, Chd1, Galnt6, H2ac18, Dpp8, Pkd1, Prrc2c, Crebbp, Edem3, Sp3, Utrn, Lars2, Setd1a, GM15662, Crkl, Mdc1, Pdk1, Zbtb33, Nup153, Esyt1, Erap1, Cdk19, Lnpep, Add1,
Srebf2, Slc43a2, Sin3a, Kif1b, Gm12895, Mctp2, Usp47, Cnot1, Srcap, Chd4, Mon2, Ppp1r9b, Ccr9, Ccdc107, Stat6, Top2b, Zfp407, Prdm2, Prr14l, Ski, Nedd9, Rad21, Cul4b, Dyrk1a, Tmem72,
Sos1, Mybbp1a, Heatr5b, Foxk1, Osbpl8, Polr1a, Cdk13, Atm, Itpr3, Mtrnr2l7, Usp24, Vps13c, mt-Atp8, Setd2, Gm28053, Eif4b, Msh6, Kmt2a, Psd4, Ubxn7, Zfp106, Thap12, Zkscan1, Igfbp4, Trrap,
Atp8b2, Rock1, Gtf3c1, Nol6, Mideas, Slk, Dock11, Kat6a, Ncor2, Sipa1l1, Il6st, Sptan1, Eif4g2, Canx, Map3k3, Zfp827, Parg, Epb41, Osbp, Mib1, Golga3, Ipcef1, Art2b, St8sia1, Aff1

Study: GSE152841
